Organism: Homo sapiens
Source: LncRNA2Target, expression changes after lncRNA knockdown or overexpression

Genes that go up (1339):
A1BG, A2ML1-AS2, ACOT1, ACP3, ACP5, ACR, ACSM5, ACTBP1, ACTBP2, ACTR6, ACVR2A, ACVRL1, ADAM7, ADAMTS7P4, ADAMTS9-AS1, ADAP2, ADARB2, ADGRF2P, ADGRF3, ADGRG5, AGRP, AHCYP2, AHCYP5, AIFM1P1, AIPL1,
AK4P4, AKAP4, AKIRIN1P1, AKR1D1, ALG13-AS1, ALG1L9P, ALK, ALKBH3-AS1, AMHR2, ANGPTL3, ANGPTL6, ANKDD1B, ANKRD26P3, ANKRD35, ANKUB1, ANO8, AP4E1, APBB1IP, API5P2, APOF, APOOL, ARF1P2, ARF4-AS1, ARGFXP2, ARGLU1-DT,
ARHGAP23P1, ARHGAP26-IT1, ARHGAP39, ARHGAP42P5, ARHGAP9, ARL4AP1, ARMC10, ARMC8P1, ARMH2, ASB4, ATP13A3-DT, ATP5ME, ATP6V0E1P1, AURKAP1, AVPR2, B3GNT7, B4GALT4-AS1, BAALC-AS1, BAK1P2, BANCR, BCAS2P1, BCLAF1P1, BMX, BNIP3P1, BNIP3P25,
BNIP3P40, BPIFB9P, BPIFC, BRDT, BRIX1P1, BTBD10P1, BTF3L4P3, BTF3P1, BTF3P4, BTG1P1, BZW1P2, C10orf67, C14orf180, C16orf54, C18orf15, C19orf67, C1QTNF3-AMACR, C1QTNF7, C20orf202, C4orf36, C5orf47, C5orf67, C8A, C8G, C8orf74,
CA3, CA6, CA9, CASC19, CAST, CASTOR2, CATSPERG, CATSPERZ, CBY2, CCDC122, CCDC83, CCL17, CCSER1, CCT2, CD24P2, CD3E, CD80, CD84, CDHR3, CDHR4, CDRT15P1, CDRT15P14, CDRT4, CDV3P1, CDX4,
CELA2B, CELF2-AS1, CERNA1, CES1, CFAP206, CGA, CHCHD1, CHRNA1, CHST13, CIBAR2, CICP20, CICP26, CICP8, CIDEC, CILP2, CIMIP2A, CKS1BP7, CLCA2, CLDN24, CLEC2L, CLEC5A, CLIC1P1, CLIC4P2, CLIC4P3, CLN3,
CLPSL1, CLVS1, CLXN, CMYA5, CNGA1, CNOT10-AS1, CNOT7P2, CNR2, CNST, COA8, COL23A1, COL6A5, COL9A1, COLEC10, COX11P1, COX20P1, COX5BP6, COX6A1P2, COX6CP10, CPXM1, CRADD, CRIP1P2, CRIPTOP6, CRYBA1, CSF3,
CSPG4P5, CST4, CT45A3, CTF2P, CTRC, CTRL, CUBNP2, CXCL3, CXorf58, CXXC4-AS1, CYCSP39, CYCSP40, CYP27B1, CYP3A43, CYP4B1, CYP4F24P, DAND5, DAP3P1, DAPL1, DARS1-AS1, DBIP2, DCTN3, DCX, DDX11L5, DDX25,
DDX39BP2, DEFB123, DHRS13, DHX58, DHX9P1, DIRC3-AS1, DLGAP2, DLL3, DLL4, DMGDH, DMP1, DNAAF4, DNAH10OS, DNAJA1P6, DNAJC17, DNAJC19P9, DRD5P1, DRD5P2, DSG1, DSPP, DUOXA2, DUSP5P2, DUX4, DUX4L34, DUX4L46,
DUXAP1, DUXAP5, DYM, EEF1A1P25, EEF1A1P31, EEF1A1P38, EEF1GP4, EFCAB6, EFL1P2, EGFR-AS1, EIF2S2P5, EIF3H, EIF3LP1, EIF4A1P5, EIF4A2P1, EIF4EBP3, EIF4G2, EIF5AP2, EIF5AP3, ELAVL3, ELDR, ELF5, ELL2P1, ELOA3DP, ELOCP32,
ELOVL2, ENO1P2, ENPP7P11, ENPP7P7, ENPP7P9, EPGN, EPS8L3, ERBB4, ETFA, EVI2B, EVPL, EZR-AS1, FABP5P2, FABP6, FABP7P1, FAM138F, FAM230C, FAM237A, FAM24A, FAM47C, FAM66D, FAM90A1, FAM90A12, FAM90A26, FANK1,
FASTKD2, FATE1, FBP1, FCGR2B, FDPSP4, FERP1, FGF7P8, FGR, FMN2, FOXI3, FOXR2, FRG2JP, FRG2LP, FTH1P10, FTH1P4, FUCA1P1, FUNDC2P1, FUT6, FYTTD1P1, GABPB1, GAGE2C, GAPDH, GAPDHP15, GAPDHP22, GAPDHP55,
GAPDHP60, GAPDHP64, GAPDHP66, GAPDHP70, GAPLINC, GAS1RR, GDI2P2, GFRAL, GGTLC3, GGTLC5P, GIMAP1, GIP, GIPC2, GJA1P1, GJB2, GLP1R, GLRA1, GLRA2, GLRA3, GNA14, GNAT1, GNG8, GOLGA8EP, GOLM2P1, GPD1,
GRIK1-AS1, GRIK3, GRK5-IT1, GRK6P1, GRP, GTF2IP9, GUCY2F, GYG1P1, GYPB, H1-1, H1-3, H3-4, H4C9, HAO2, HAUS6P3, HCFC2, HCG22, HCG24, HCST, HDAC11-AS1, HDAC1P1, HDC, HFE, HIF3A, HIGD1AP1,
HINT1P1, HLA-DRB6, HMGB1P20, HMGB1P37, HMGB1P39, HMGB3P13, HMGB3P6, HMGN1P2, HMGN1P38, HMGN2P25, HMGN2P28, HMGN2P35, HNF1A-AS1, HNRNPA1P29, HNRNPA1P32, HNRNPA1P38, HNRNPA1P56, HNRNPA1P6, HNRNPA1P62, HNRNPA1P68, HNRNPCP8, HOPX, HOXC12, HOXC13-AS, HOXD12,
HOXD4, HPDL, HSBP1P1, HSCB, HSD11B1, HSD17B3, HSD3BP1, HSD3BP4, HSH2D, HSP90AB1, HSPA2, HSPB1P1, HSPB1P2, HSPD1P7, HSPE1P2, HSPE1P26, HTR1DP1, HUNK-AS1, ICE2P1, IER3-AS1, IFI35, IFNA16, IFNA22P, IFNWP19, IGHV2OR16-5,
IGHV3-36, IGHV3-38, IGHV3-42, IGHV3-48, IGHV3OR16-8, IGHV4-28, IGHV4-39, IGHVII-43-1, IGHVIII-44, IGKV1OR22-5, IGLL5, IGLV1-50, IGLV3-1, IGLV9-49, IKBKE-AS1, IL10RB, IL23R, IL27, IL33, IL36B, IL40, IL5RA, IL9, IL9R, ILF2,
IMMP1LP1, IMMTP1, INTS6L-AS1, IQUB, ISM1, ITFG1-AS1, ITGAL, ITIH3, JARID2-AS1, JRKL-AS1, KCND3, KCND3-AS1, KCNE1, KCNJ1, KCNJ6, KCNMB2, KCP, KCTD9P3, KDF1, KIAA1614, KLHL29, KMT5AP1, KRT18P13, KRT18P34, KRT18P52,
KRT18P55, KRT18P58, KRT38, KRT39, KRT8P15, KRT8P29, KRT8P45, KRTAP5-11, KRTAP5-5, KRTDAP, LAG3, LAMA5-AS1, LAMTOR3P2, LCE1E, LDHAL6FP, LDHAP2, LGALS14, LGMNP1, LILRB1, LINC00029, LINC00051, LINC00184, LINC00207, LINC00345, LINC00407,
LINC00412, LINC00421, LINC00443, LINC00456, LINC00458, LINC00486, LINC00534, LINC00570, LINC00575, LINC00582, LINC00598, LINC00601, LINC00612, LINC00616, LINC00619, LINC00620, LINC00636, LINC00671, LINC00677, LINC00706, LINC00870, LINC00881, LINC00933, LINC00970, LINC01031,
LINC01054, LINC01085, LINC01097, LINC01206, LINC01238, LINC01276, LINC01346, LINC01353, LINC01431, LINC01433, LINC01456, LINC01494, LINC01499, LINC01508, LINC01516, LINC01564, LINC01592, LINC01620, LINC01644, LINC01664, LINC01703, LINC01710, LINC01722, LINC01743, LINC01747,
LINC01783, LINC01786, LINC01802, LINC01823, LINC01827, LINC01849, LINC01903, LINC01912, LINC01932, LINC01946, LINC01985, LINC01989, LINC02005, LINC02016, LINC02067, LINC02068, LINC02079, LINC02090, LINC02148, LINC02172, LINC02208, LINC02213, LINC02234, LINC02268, LINC02271,
LINC02290, LINC02297, LINC02306, LINC02313, LINC02324, LINC02330, LINC02333, LINC02344, LINC02356, LINC02385, LINC02388, LINC02417, LINC02427, LINC02537, LINC02552, LINC02576, LNCSRLR, LOC100533997, LOC102723655, LOC102724159, LOC105371242, LOC107987423, LOXHD1, LPAR3, LRRC37A6P,
LRRC53, LRRC74B, LSM5, MAGI2-AS1, MAPK15, MAPK6P4, MARCHF5, MARCKSL1P2, MATK, MB, MCEMP1, MCFD2P1, MCRIP2, MDC1-AS1, MED15P5, MED6P1, MEI4, MEIOC, MEMO1P4, MESTIT1, METTL24, METTL8P1, MIR1224, MIR1238, MIR1249,
MIR1276, MIR1284, MIR1290, MIR153-1, MIR1913, MIR222, MIR2355, MIR23A, MIR302A, MIR3140, MIR3147, MIR3149, MIR320E, MIR3662, MIR4260, MIR4261, MIR4326, MIR4502, MIR4666B, MIR4690, MIR4754, MIR4782, MIR5191, MIR559, MIR567,
MIR5702, MIR571, MIR573, MIR604, MIR6124, MIR628, MIR6747, MIR6827, MIR6833, MIR6864, MIR6867, MIR7851, MIR8055, MIR942, MIRLET7A1, MKRN5P, MMD2, MND1, MORF4L1P3, MORN5, MPPED1, MROH3P, MRPL35P4, MRPL51, MRPS36P4,
MSANTD1, MSLNL, MSMB, MTAPP2, MTATP8P1, MTCO1P20, MTCO1P47, MTCYBP21, MTCYBP29, MTCYBP5, MTDHP1, MTHFD2P5, MTND1P10, MTND1P2, MTND2P12, MTND4P23, MTND4P29, MTOR-AS1, MTREX, MTUS2-AS1, MUC2, MUC5B, MYBPH, MYCT1, MYLK-AS2,
MYOCOS, MYOF, NBAT1, NCOA4P3, NCOR1P1, NCR1, NDUFA5P2, NDUFAF4P2, NDUFB1P1, NDUFB4P12, NECAP1P2, NENFP1, NEURL2, NF1P5, NFAM1, NIFKP2, NIM1K, NIPA2P1, NKAIN3, NLGN4Y, NLRP7, NLRP8, NOP56P1, NOTO, NPIPB13,
NPM1P21, NPM1P33, NPM1P5, NPM2, NPSR1, NUCLEOLIN, NUDT16L2P, NUP210L, NUP35P2, NUTM2A-AS1, NUTM2B, NUTM2G, NXPE1, OACYLP, OGFRP1, OLFM4, OOSP1P1, OPN5, OR10A4, OR10AG1, OR10G4, OR10H5, OR11H12, OR13Z1P, OR13Z2P,
OR1G1, OR1X1P, OR2A25, OR2B4P, OR2J1, OR2J2, OR2J3, OR2L13, OR2M4, OR2S1P, OR2T32P, OR4K2, OR4K8P, OR51Q1, OR52E6, OR52K1, OR52Q1P, OR5AC4P, OR5AU1, OR5BS1, OR5C1, OR5H1, OR6C66P, OR7E106P, OR7E110P,
OR7E38P, OR7E47P, OR7L1P, OR8D4, OR8T1P, OR9A4, OR9N1P, OSBPL9P4, OTC, OTOP2, OXER1, OXSM, OXT, P2RY12, PA2G4P1, PABPC1P10, PABPC1P3, PABPN1L, PAICSP4, PAQR9-AS1, PARK7, PATE1, PCAT18, PCDH9-AS2, PCDHGA12,
PCDHGB8P, PCDHGB9P, PCMTD1P2, PCOLCE-AS1, PDCD6IPP2, PDCL3P6, PDE1A, PDE4C, PDE4DIPP1, PDE6C, PDLIM2, PFDN4, PFN1P1, PGA5, PGBDF, PHB1P3, PHB1P5, PHB1P8, PHB1P9, PHKA1P1, PIP5K1P1, PLA2G2E, PLA2G2F, PLA2G4B, PLA2G4E-AS1,
PLAAT4, PLCE1-AS2, PLIN5, POLHP1, POLR2K, POM121C, POPDC2, POU5F1P4, PPDPFL, PPEF2, PPIAP2, PPIAP29, PPIAP3, PPIAP30, PPIAP35, PPIAP51, PPIAP6, PPIAP72, PPIAP90, PPIL1P1, PPP1R17, PPP3R2, PPP4R1-AS1, PPP4R3B, PPP5D1P,
PRB1, PRB2, PRDM13, PRDX2P1, PRELID1P3, PRELID3BP3, PRKCQ, PRKY, PRMT1P1, PRPF38A, PRR13P3, PRR13P5, PRR5-ARHGAP8, PRSS30P, PRSS37, PRSS46P, PRSS8, PRXL2A, PSAT1P4, PSMC1P1, PSMC1P2, PSME2P2, PTCHD3P2, PTGES3, PTGES3P3,
PTGES3P5, PTOV1-AS2, PTP4A1P3, PTP4A2P1, PTPRZ1, PWRN4, QRSL1P1, RAB11FIP1, RAB11FIP3, RAB5CP1, RAC1P7, RANP2, RANP3, RAPGEF4-AS1, RARRES1, RARRES2P11, RASA3-IT1, RBAKDN, RBIS, RBMS2P1, RBMX2P2, RCBTB2, RELL1, REN, RHBDL2,
RHOF, RIIAD1, RIMBP3C, RIMKLBP1, RN7SKP112, RN7SKP12, RN7SKP160, RN7SKP184, RN7SKP198, RN7SKP226, RN7SKP252, RN7SKP292, RN7SKP67, RN7SL134P, RN7SL180P, RN7SL208P, RN7SL20P, RN7SL274P, RN7SL285P, RN7SL300P, RN7SL30P, RN7SL313P, RN7SL316P, RN7SL344P, RN7SL369P,
RN7SL370P, RN7SL382P, RN7SL396P, RN7SL441P, RN7SL472P, RN7SL473P, RN7SL502P, RN7SL505P, RN7SL509P, RN7SL541P, RN7SL546P, RN7SL55P, RN7SL581P, RN7SL606P, RN7SL614P, RN7SL630P, RN7SL678P, RN7SL68P, RN7SL690P, RN7SL74P, RN7SL775P, RN7SL784P, RN7SL834P, RN7SL850P, RN7SL861P,
RNA5SP108, RNA5SP155, RNA5SP18, RNA5SP235, RNA5SP245, RNA5SP249, RNA5SP282, RNA5SP294, RNA5SP330, RNA5SP345, RNA5SP372, RNA5SP397, RNA5SP477, RNA5SP493, RNA5SP507, RNA5SP60, RNA5SP92, RNASE2, RNASE3, RNF17, RNF225, RNF32, RNF32-DT, RNU1-109P, RNU1-129P,
RNU1-35P, RNU1-51P, RNU1-62P, RNU1-63P, RNU1-67P, RNU1-72P, RNU1-73P, RNU11-3P, RNU2-28P, RNU2-3P, RNU2-51P, RNU2-52P, RNU4-17P, RNU4-23P, RNU4-53P, RNU4-9P, RNU4ATAC, RNU4ATAC12P, RNU5B-2P, RNU6-1025P, RNU6-1034P, RNU6-1038P, RNU6-1043P, RNU6-1048P, RNU6-1053P,
RNU6-108P, RNU6-1091P, RNU6-1098P, RNU6-1111P, RNU6-1136P, RNU6-1165P, RNU6-1209P, RNU6-1238P, RNU6-125P, RNU6-1284P, RNU6-12P, RNU6-2, RNU6-218P, RNU6-22P, RNU6-307P, RNU6-313P, RNU6-322P, RNU6-360P, RNU6-402P, RNU6-469P, RNU6-490P, RNU6-510P, RNU6-519P, RNU6-530P, RNU6-534P,
RNU6-53P, RNU6-584P, RNU6-593P, RNU6-595P, RNU6-5P, RNU6-634P, RNU6-677P, RNU6-733P, RNU6-742P, RNU6-757P, RNU6-759P, RNU6-817P, RNU6-828P, RNU6-841P, RNU6-853P, RNU6-909P, RNU6-934P, RNU6ATAC12P, RNU7-110P, RNU7-40P, RNU7-75P, RNVU1-6, RNY1P4, RNY1P9, RNY4P7,
ROPN1L, RORA-AS1, RPAP2P1, RPL10P14, RPL12P1, RPL12P31, RPL12P4, RPL13P4, RPL15P2, RPL17P33, RPL19P16, RPL21P11, RPL21P121, RPL21P40, RPL21P7, RPL22P18, RPL22P4, RPL23AP2, RPL23AP30, RPL23AP43, RPL23AP87, RPL29P33, RPL31P61, RPL34P18, RPL35P5,
RPL36AP10, RPL36AP43, RPL39P5, RPL5P10, RPL5P11, RPL5P25, RPL5P4, RPL7AP15, RPL7AP26, RPL7AP6, RPL7AP71, RPL7L1P5, RPL7P12, RPL7P13, RPL7P22, RPL7P36, RPL7P43, RPL7P44, RPL7P48, RPL7P49, RPL7P56, RPL9P3, RPLP0, RPRML, RPS14P4,
RPS15AP29, RPS15AP36, RPS15AP5, RPS18, RPS18P6, RPS24P12, RPS26P39, RPS26P8, RPS27AP12, RPS27P16, RPS2P1, RPS2P25, RPS3AP22, RPS3AP3, RPS3AP39, RPS5P2, RPS5P3, RPS6P15, RPS6P25, RPS7P10, RPSAP24, RPSAP3, RPSAP70, RPSAP72, RSL24D1P3,
RSPH10B, RSPO1, RUFY4, RWDD2A, SALRNA1, SAMHD1, SAMM50P1, SARNP, SCAND3, SCARA5, SCARNA10, SCARNA21B, SCARNA8, SCHLAP1, SCNN1B, SCP2D1-AS1, SEC14L3, SELENOF, SEMA5B, SEPHS1P4, SERPINB2, SETP10, SETP22, SFR1P2, SFRP5,
SFTPD-AS1, SH2D1B, SHC1P2, SIGLEC22P, SIM1, SIX6, SKAP1-AS1, SLA2, SLAMF9, SLC10A4, SLC10A6, SLC13A4, SLC18A3, SLC19A4P, SLC24A2, SLC25A1P3, SLC30A10, SLC38A8, SLC39A12-AS1, SLC39A5, SLC45A2, SLC49A3, SLC5A10, SLC68A2P, SLC6A20,
SLC7A14, SLC9B1, SLFN14, SLIT2-IT1, SMARCE1P1, SMG1P4, SMIM23, SMIM32, SMYD1, SNORA16B, SNORA2A, SNORA38, SNORA51, SNORA54, SNORA59A, SNORA69, SNORA77, SNORA80B, SNORA9B, SNORD116-13, SNORD116-18, SNORD116-3, SNORD116-8, SNORD116-9, SNORD11B,
SNORD13P1, SNORD31B, SNORD42B, SNORD82, SNRPCP3, SNX31, SOCS2P2, SOHLH1, SOX21-AS1, SP5, SP9, SPDYE11, SPDYE2B, SPINT4, SPMIP5, SPRR2E, SPRR2G, SPTLC1P3, SRD5A3, SRGAP3-AS2, SRP68P2, SRPK2P1, SRRM1P3, SSMEM1, SSTR5-AS1,
ST13P3, ST6GALNAC1, ST6GALNAC4P1, ST7-OT4, STEAP4, STRA8, STX11, SUB1P4, SUMO1P4, SUMO2P6, SUPT16HP1, SYN2, SYNPR-AS1, SYS1-DBNDD2, TAC3, TACSTD2, TAF13P2, TAS2R1, TAS2R60, TAS2R63P, TAT-AS1, TATDN3, TBC1D26, TBX18-AS1, TCAM1P,
TCEAL6, TCP10L3, TECRP2, TENM3-AS2, TERF1P5, TEX11, TEX44, TEX46, TEX48, TFAP2E, THAP12P6, TILAM, TIMM9P2, TLK2P1, TLR8-AS1, TMCO5B, TMEFF1, TMEM114, TMEM141, TMEM147-AS1, TMEM156, TMEM190, TMEM191B, TMEM192, TMEM196,
TMEM239, TMEM246-AS1, TMEM256-PLSCR3, TMEM51-AS2, TMPRSS7, TMSB4XP1, TMSB4XP8, TNFRSF18, TNFSF18, TNNI3, TNNI3K, TPMTP1, TRAPPC3L, TRAV36DV7, TRBV7-2, TRGV7, TRIM31, TRIM61, TRMT112P3, TRPM1, TSHB, TSNAX-DISC1, TSPAN15, TTC39C-AS1, TXNL4B,
TYRL, TYW1B, UBA2, UBBP1, UBE2CP1, UBE2D3P2, UBE2Q2P10, UBE3AP2, UBQLN3, UGT1A6, UGT2B15, UGT2B4, UNC93B3, UNGP3, UQCRHP1, USHBP1, USP17L10, USP17L7, USP32P2, USP8P1, UST-AS1, UTP18, VBP1, VDAC1P4, VDAC3P1,
VN1R34P, VN1R69P, VN2R19P, VN2R9P, VTCN1, VWA3B, VWA8-AS1, VWFP1, WASF4P, WASIR1, WDR45BP1, WFDC2, WWC3-AS1, XCR1, XRCC6P2, YTHDF1P1, YWHAZP1, YY1P1, ZAR1L, ZFP57, ZFR, ZFR2, ZKSCAN8P2, ZNF232, ZNF30-AS1,
ZNF346-IT1, ZNF451, ZNF461, ZNF491, ZNF565, ZNF668, ZNF724, ZNG1F, ZNRF2P1, ZNRF3-IT1, ZNRF4, ZSCAN10, ZSWIM8-AS1, ZWINT

Genes that go down (479):
PPIAP91, LINC01777, KCTD9P4, ISYNA1, ASTL, LGALS4, SNX18P5, RNF157-AS1, LINC01470, MPZL2, TACR3, SNORA11, LINC01301, ENPP7P12, POU5F1P3, ISX, SOX8, CNBD1, CCNP, KIF26B-AS1, FAM81B, TIPE2, LINC01361, TOX3, RPSAP36,
NR5A1, SNORD116-6, CLEC4F, SYT13, OR7E128P, PCP2, RPL7AP53, CTRB2, GZMB, ARID3C, LINC01541, GSTA10P, SNRPFP4, RNY4P36, HCG4, STAU2, EMX2, LRRD1, CFAP65, IL1RN, DHRS3, KRTAP5-9, RPS26P21, RNU6-882P, SCN9A,
HNRNPA1P40, MIR3657, LINC00663, SCRT1, CDK2AP2P3, MBNL1-AS1, MTND2P6, TICAM2, TREX2, LINC01191, LINC01556, BAIAP3, LINC00899, MIR339, MIR6753, GLIS2-AS1, HCG14, CAMK1G, BCLAF1P2, LINC02444, HBG2, RNU6-1178P, CCDC126, HVCN1, UGT3A2,
RNU6-190P, CXADRP2, TEN1, AKAP17BP, MIR6832, NMRAL2P, CTRB1, RPS4XP3, EPHA1, PKNOX2, MIR3682, TMEM229B, DCST1, LINC01681, ACLY, CBFA2T3, RN7SL574P, C9orf50, CTNNA1P1, PRR29-AS1, FAABTP, EEF1DP1, CAMK2A, ST3GAL5-AS1, IQCN,
SASH3, LINC02211, TRAM1L1, PLCB2-AS1, JAG2, CTSS, AMER2, MIR4284, SYAP1, RTEL1P1, CABP4, SNORD116-24, SRP72P1, VENTXP1, CRMA, MRAP2, LINC01028, SHE, RN7SL209P, HMGN2P4, TRIM51, GTF2IP11, KHDC1L, PCDHA8, RNA5SP160,
RNA5SP29, KRT79, LINC01705, IGHVIV-44-1, CYCSP41, IKZF3, PADI4, FREY1, SMAD5-AS1, MTND2P13, SOFU1, CLCP2, GOLGA8F, UHRF2P1, RRM2P3, OR56A1, MTCL3, LINC02412, RPL21P110, WNK1, LRRC19, ZNF726, CHRNB2, MT-CO3, ZNF333,
RNA5SP474, FAM181B, CD300E, PA2G4P6, LINC02341, CIMAP1B, SRP72P2, EIF1P6, MROH7, FGF7, WEE2, CD44-AS1, CILP, HYOU1, RN7SL558P, CD93, TSPEAR-AS1, RNU4-42P, UBL7, RORB-AS1, SACK1F, SEZ6L, MIR4500HG, MTND6P5, EIF2S3B,
CD200R1, AMTN, HAUS6P1, HS6ST1, UBE3B, PEG3, ACSS1, MAP1LC3C, LINC01714, ICOS, LINC01858, PHYHIPL, TRGV5, LINC00485, RN7SL470P, GNAQP1, RPL29P24, PTBP1P, CT45A1, YBX1, HMGB1P8, LIPT2, SEMA6D, TMC8, RNU7-123P,
SNORD88A, CCDC74BP1, MTND1P8, OR52N2, IYD, LOC102724770, ALG1L8P, PHGDH, RPL21P119, LINC01448, RPS3AP43, SLC25A5P4, MTND2P5, MAG, CDCA4P1, TAPT1-AS1, IGSF8, PKD2L2, DIAPH3-AS2, NMRK2, SLC5A5, TCF3P1, CLDN10, CENPP, CHORDC2P,
TSPYL6, LINC02236, RPL12P11, LMOD3, VAV2, GGNBP1, NBPF13P, ZNF253, RNU6-130P, SLC16A9, CYP51A1P3, OR4D9, RPS12P23, ZNF101P2, RNU6-945P, OR1J4, LINC00323, RPS27AP7, MTCYBP32, ANKRD62P1-PARP4P3, MIR548Y, POU2AF3, MYBPHL, GCSAML, GPR132,
CFAP99, RDH8, OR11H7, IKBKE, DBH-AS1, GYPA, OR6L2P, MTCYBP43, DKK4, MTCO1P15, IGLV3-9, RPS2P45, FAM221B, POFUT3, PRF1, RSF1-IT2, CIMIP5, REG1A, SCARNA18, MROH7-TTC4, LARGE1, AGAP1, SPINT1, LINC01906, ADCYAP1,
OLFM3, KRT40, PRCD, ANXA5, OR6A2, ZFP92, RPS27AP1, VNN2, ENTREP2, RPL36AP40, NPC1L1, TAF1L, MRO, TGM3, HNRNPK, CLMAT3, RN7SKP18, GRM6, EPHB3, BCL6B, COX8C, LNCOG, CRTC3-AS1, KCTD4, FOXA1,
MXRA5, RNU1-96P, PTPRVP, GHDC, KCNC2, NFIC, LOC105373244, TGIF1P1, TCF23, CASP10, CDC42BPG, SOCS5P4, APLNR, PDCD5P1, OR52W1, ICAM2, AK2P2, CTCFL, MIR6835, RNA5SP260, LINC01567, LINC00315, TPSG1, CYP2C9, CCDC60,
FCGR2A, TYMP, ALMS1-IT1, NCOA4P4, RN7SL338P, NR0B2, BNIP3P4, TATDN1P1, ITIH4, LCK, TRPM8, CTBP2P7, RPS3AP49, SLC35G3, H2AC21, ZNF503, VNN1, GMPSP1, SLC8A3, PEBP1P2, RNA5SP221, CCDC92, RN7SL619P, ANG, HNF4A,
SAPCD1-AS1, PCBP2P1, IARS2P1, CLLU1, MKI67, SULT2A1, RPSAP74, NDUFB2-AS1, OR52H2P, C4orf46, RPL23P8, TXNDC2, ABTB3, PLPPR3, MTHFD2P1, NEU4, GLS2, EFNA3, MIR5006, HLA-DOB, SNORD59A, BHLHE23, CALHM4, TMEM92-AS1, APLP1,
JAZF1-AS1, TMEM171, EEF1GP1, CSTL1, RPL7P7, SNRPGP18, NTF4, LRRTM4, MT-ND2, ENPP7P10, RGS12, RN7SL213P, YBX3P1, LINC01822, LGSN, TSPAN32, ZBTB2, BTF3L4P4, CFH, SNORD3B-2, LINC00311, RPS6P20, INSYN2A, RPL22P2, ID2-AS1,
COL1A1, LINC02133, RNU6-343P, RPL12P7, SEC63P1, IGBP1P1, CLCNKB, FOXA2, CLEC4A, SNAI3-AS1, NFYAP1, LRRTM3, ATP11A-AS1, LINC01114, LINC00942, SLC12A9-AS1, DKKL1, MTND3P22, S100P, LINC00484, TBC1D3P1, ELFN1-AS1, DIABLO, DUX4L45, MYH7,
HSPD1P10, SNORD13E, RUNX2-AS1, SMPD5, RN7SKP70, LINC01120, MTCO3P43, ANKRD65, GRM1, RN7SL262P, LINC02387, BHMT2, BEST2, RPS15AP40, CCDC200, CCDC68, CDSN, KCNRG, MIR27B, FXYD7, NPTX2, CLEC18C, CLDN23, HNRNPA1P61, RPL31P50,
HLA-DOA, LINC01605, CCDC13-AS1, MYO5BP2, TTC36, ZSCAN4, PCDHB6, BTF3P6, LINC01441, LINC01443, MTND1P29, MIR600HG, SULT4A1, EFNB2, ANP32CP, GRM7-AS2, PPIP5K1, POGLUT2P1, CAVIN3, KIAA1671, NEFM, HS3ST3B1, CNTNAP5, FSCB, ST3GAL6,
ST13P19, TMCO2, EEF1A1P11, ATP8A2P2

Experiment: NORAD experiment 213
